# Penfluridol_A-172

Organism: Homo sapiens
Source: Harmonizome dataset Tahoe Therapeutics Tahoe 100M Perturbation Atlas
Set type: drug perturbation
Association: gene-drug perturbation associations by differential expression of gene following drug perturbation
Measurement: gene expression by RNA-seq

Penfluridol perturbation in A-172 cell line (Tahoe Therapeutics)

Increased expression (100):
ABCA1, KCNMA1, PTMA, TRIO, SQSTM1, HSP90AB1, MT2A, GOLGA4, NDRG1, SOD2, ZFP36L1, AKAP12, PGK1, B2M, KLF7, AUTS2, SLC39A11, IFIT2, MSI2, DDIT4, TMSB4X, CSTB, SPARC, ZNF292, RND3,
MYOF, CD109, MSN, MXI1, HIVEP2, RPS6, TNIP1, NAMPT, BHLHE40, TNFRSF10B, GARS1, TMSB10, HNRNPH1, HSP90B1, P4HA1, GPC6, IFIT3, KMT2E, ERO1A, SLC25A37, RAB18, FMNL2, GBE1, HELZ, HSPA9,
TOX, RPL37A, CDH13, SETD5, FAM107B, ENO1, ADM, RPS3, RPS12, ZMIZ1, ZEB1, CYLD, SERPINE2, DTNA, PDK3, FXR1, MYH9, AKT3, KDM6A, YWHAG, HSP90AA1, FAM162A, KMT2C, EIF1, CERT1,
RNMT, NT5C2, MATR3, MYL6, AFF4, INSIG2, FTL, EGLN1, RNF24, SUCO, WSB1, RPL35A, DLG1, RPLP1, NEDD4L, ANKRD10, MIMS1, FOSL1, ADAM17, PPP1R15A, PJA2, PABPC1, HILPDA, ATP13A3, PPP2R2A

Decreased expression (100):
GAPDH DCBLD2 LOX AHNAK IGFBP3 COL3A1 NAV1 FBN1 PLAT UBC COL1A2 CD44 GLIS3 MAP1B MX2 COL5A1 COL5A2 S100A10 TFPI HLA-B WWTR1 ZBTB20 ANXA2 RAI14 HLA-C
EHBP1 MARCKS SAMD9 RNF213 VCL COL8A1 NHS TXNIP CDK6 ASH1L TRPC1 CD99 DOCK5 RIGI NPR2 ADAMTS6 SAMD9L DKK3 ZNF217 THBS2 COL4A2 SMC4 RRBP1 HDLBP OSMR
CCND1 SVIL ITGA2 MAP4 HIVEP3 EIF2AK2 GSE1 CACNA2D3 DKK1 PRELID2 ASPM DHRSX LAMB1 PARP14 FUS DDX60L BPTF SP100 NT5E SERPINB6 INTS6 DPYSL3 VMP1 IFI16 PXDN
SCLT1 CEP112 MEIS2 LPGAT1 CHD9 ACTN4 ARL6IP1 STXBP5 SPTAN1 FSTL1 ANKRD36 TUBB KIFAP3 NID1 LDLRAD4 TRABD2B OAS3 SEPTIN9 PTPN14 ITGA3 DIAPH3 CPLANE1 ERCC6L2 CDH2 PARD3
